Gene list: Lead(IV) Acetate-600 mg/kg in Saline-Rat-Bone marrow-1d
Species: Rattus norvegicus
Database: Enrichr library DrugMatrix
Set type: genes differentially expressed in rat or human cells and tissues after a compound
Resource: https://ntp.niehs.nih.gov/drugmatrix/

Up-regulated or higher (371):
Prr13, Nop10, Cd48, Bpgm, Son, Gripap1, Tarbp2, Psma6, Ybx3, Rps5, Pabir1, Cd1d1, Plbd1, Iqgap3, Dapk1, Il16, Ndufb5, Rpl32, Pgls, Ppp4r3a, Ptpn6, Kmt2c, Popdc2, Cdca4, Vdac2,
Ankrd13c, Spp1, Nme1, Mag, Zfp638, Papola, Rbm39, Rps17, Lyz2, Kcna2, Coxfa4l3, Rbm18, Hnrnpk, Ube2l3, Apoa1, Hrg, Lyl1, Zc3h15-ps3, Vwf, Scamp2, Polr2g, Echdc2, Ccl6, B3GNT1, Capn15,
Smim14, Rpl23, Cd47, Atp5pb, Slc40a1, Blk, Tpm4, Zfc3h1, Slc7a7, Tspan3, Vmp1, Alpk3, Cd44, Rps10, Rbm3, Nme2, Uqcrh, Ctsz, Gabarap, Sppl3, Pgam1, Tacr1, Cd53, Asxl1, Fam193b,
Stx5, Aasdhppt, Mtpn, Lmo4, Rpsa, Jchain, H2az2, Sh3bgrl3, Hmbs, Arrb2, Usp5, Dhrs11, Thrap3, Rps7-ps20, Akr1a1, Rhoa, Bst1, Tmed9, Clta, Skap2, Pacc1, Hmgb1, LOC366772, Ldhal1, Rab5if,
Fmnl3, Txnip, Phf2, Glul, Rps11, Slc6a18, Papss1, Lypla2, Bkgd, Col10a1, Tmcc2, Snrpel1, Chchd3, Cdk1, Rpl13a, Tpt1, Baat, Alox15, Farsb, Park7, Dohh, Lsp1, Ninj1, Ap3b1, Hnrnpf,
Cndp1, Exoc3l4, Fbxo11, Rock2, Rpia, Rab6a, Pkd2, Grn, Rrp7a, Pcbp1, Gtf2h5, Vdac3, Tnf, St3gal5, Ucp2, Atp6v1f, Usp33, Smad5, Lcp1, Banf1, Als2cl, Dusp7, Cox5a, Smpdl3a, Ptpn11,
Psmb4, Emb, Ivns1abp, H2ax, Kdelr2, Cdkn2c, Atp6v1a, Dnaja2, Mgat3, Ibsp, Rai14, Rnf130, LOC120101643, Nptxr, Sit1, Tomm22, Srgn, Rrm1, Mta2, Atp6v0b, Adora3, Topbp1, Rgr, Rabepk, Irf7,
Dusp11, Stmn1, Dusp2, Smco4, Inhbe, Itgb2, Hp, Arhgdib, Qki, Septin5, Mdh2, Unc93b1, Syvn1, Nfe2, Selenoh, Faap24, Vps51, Slc30a9, Fgl2, Clybl, Sf3b3, Cox7a2l, Bzw2, Fam117a, Hsbp1,
Cfl1, Luc7l2, Dynll1, Msl1, Eef1g, Ctss, Akr7a3, Krcc1, Mtrf1l, Tacc3, Glod5, Marcks, Lamp2, Fam98c, Shisa5, Nek7, Cs, Mpp1, Cert1, Fth1, Zfp330, Pld2, Cstb, Btg2, Stradb,
Lig4, Mrps5, Eif3h, Diaph1, Pts, Thada, Id2, Lrg1, Ccr5, Rsad2, Vamp2, Med1, Hypk, Fcgrt, Lgals1, Cdip1, Atp5po, Ran, Calm2, Tpm2, Ypel4, Lilrb4, Ldha, Ndufs6, Atp5f1c,
C1qbp, Prf1, Gmfg, Mknk1, Rnasek, Rdh14, Zfand6, Rps20, Racgap1, Ddx27, Arl8b, Ubl3, Fcmr, Mthfd2, Nnt, Tnfsf13, Bcap31, Cbfb, Cd74, Clec4a3, Pgap6, Ptprc, Psenen, Scn4a, Copa,
Selenof, Acaa2, Macroh2a1, Lrba, Pecr, Ctsh, Tmed10, Snx3, Cd37, Capg, Dstn, Psme1, Stt3b, Ttyh3, Sdcbp, Taldo1, Wdr1, Tram1, RT1-Da, Fcnb, Anxa1, Arf4, Amfr, Rack1, Acp5,
RGD1561181, Pdlim1, Arhgap45, Tmem14c, Lgals3, Fam76a, Rps8, Rheb, Ccni, Cxxc5, Lage3, Trappc2, Ndufs2, Cnn2, Prelid1, Tmem183a, Usp2, Itpa, Sypl1, Mmp2, Bach1, Pola2, Hif1a, Pklr, Slc7a9,
HIAT1, Katnbl1, Atp6ap2, Tgoln2, Casp2, Tagln2, Rnpc3, Npy, Tmod1, Sdhb, Smap2, C17h6orf62-ps1, Tlnrd1, Vim, RT1-DMb, Hmgb2, Ifit1, Anapc5, Ifngr1, Cks2, Sbk1, Laptm5, Clcn1, Hmga2, Hck,
Oas1k, Cyp51, Fundc1, Ilk, Mgst1, Cr1l, Rpl10, Rpl29, Ddx21, Snrpb, Sub1, Atp5f1a, Ankrd10, Rnf10, Fastkd2, Rpl35a, Maf, Gstp1, Cd320, Fech, Pon2

Down-regulated or lower (229):
Abcb6, Abcf1, Abtb1, Actl6a, Acyp1, Alad, Alas2, Anapc15, Anp32a, Anp32e, Ap2m1, ARD1, Arf5, Arl4a, Asns, Atad2, Atg101, Atp5mc1, Atp5mc3, Atp6v1c1, Bap1, Baz1a, Bcas2, Bms1, Bnip3l,
Bola1, Brpf1, Calm3, Carhsp1, Ccdc12, Ccdc47, Ccne1, Cdc45, Cdca8, Cdh1, Cdr2, Cenpt, Cisd1, Clk4, Cmss1, Cnot9, Coa5, Cops4, Cox17, Cpeb4, Ctbp1, Cyb5a, Dazap1, Dctpp1, Ddx1,
Dek, Dennd5a, Dnajc9, Dot1l, Dpp7, Dus1l, Eif2s1, Eif3g, Eif5, Eif5b-ps1, Etf1, Exosc7, Ezh1, Fam111a, Fam120a, Fam89b, Fancd2, Fbl, Fbxo7, Fbxw11, Fcna, Fen1, Flna, Furin, Gadd45a,
Gata1, Gda, Gtpbp2, Guk1, Gusb, Haus4, Hbs1l, Hipk1, Hmgn1, Hnrnpm, Hprt1, Hspa8, Ifrd2, Incenp, Isca1, Kat2b, Kcnn4, Kel, Khk, Kifc1, Pnp, Kmt5c, Kntc1, Kpna3, Lcn2,
Lig1, LOC682398, Lyar, Mak16, Manbal, Mbd3, Mcm4, Mdc1, Mier1, Minpp1, Mkrn1, Mmp9, Mrfap1, Mrpl16, Mrpl28, Mrps12, Mrps33, Msrb1, Mvk, Mybl2, Myh9, Nap1l4, Ncaph2, Ndufa5, Ndufaf8,
Ndufb8, Nedd4l, Nkg7, Nlgn2, Npm1, Nsun2, Nudt16l1, Nup153, Nup210, Nxt1, Os9, Pik3cd, Pip4k2a, Pmvk, Pnrc1, Polr2c, Ppa1, Ppie, Ppp1r18, Ppp1r9b, Prcc, Prdx2, Prdx4, Prg2, Prph,
Psmb10, Psmb3, Psmb7, Psmc2, Psmc4, Psmd13, Psmd2, Psmd3, Psmd4, Psme4, Ptp4a3, Puf60, Rab27a, Rac1, Rasa3, Rbm10, Rec114, Rexo2, Rfc3, Rpl10a, Rpl12, Rpl39, Rpp30, Rps15, Rps19,
Rps3a, Rps6, S100a4, S100a9, Sae1, Samm50, Scoc, Sdf2l1, Sec22b, Septin1, Serbp1, Sf3b2, Sft2d1, Sltm, Smc1a, Sparc, Srd5a3, Srsf5, Stard7, Stmp1, Sumo3, Tardbp, Tbce, Tcp1, Tfrc,
Tln1, Tmem256, Tmpo, Trak2, Trim28, Trir, Tspan8, Tubb4b, Tubb5, Txn1, Ube2b, Ubl4a, Ubqln1, Ubqln4, Urod, Usf2, Uso1, Usp3, Usp32, Vamp4, Wbp2, Wipf1, Xpo7, Ypel3, Ywhah,
Zbtb7a, Zc3h7a, Zdhhc16, Zfp410
